# PRKD2 knockdown 96h MCF7

Organism: Homo sapiens
Source: Enrichr library L1000 Kinase and GPCR Perturbations
Set type: genes differentially expressed after knockdown, knockout, mutation or overexpression of the named gene
Resource: https://clue.io/

Up-regulated or higher (300):
AANAT, ABCA4, ABCC2, ACTR1A, ADAP2, AGPAT3, ALX1, ALX3, ANKLE2, AP4E1, APOL5, ARAP3, ARHGEF15, ASCL3, ASNS, ASXL1, ATP10B, ATP4B, ATRX, B9D2, BAG6, BCAS1, BICDL1, BID, BMP10,
BNIP1, CALCRL, CARD10, CASP9, CBLIF, CCDC88A, CCL13, CCNA1, CCNT2, CD80, CDK5RAP2, CEACAM6, CEP290, CHAT, CHRNB2, CLSPN, CMKLR2, CNOT4, CNTNAP3B, CPSF1, CTAGE11P, CTLA4, CYP19A1, DAP3, DAXX,
DDIT4, DEF8, DEFA5, DEFA6, DGCR6L, DIDO1, DIS3, DMTN, DNAJC6, DNM2, DRC4, DRD5, DUS2, DUSP11, ECEL1, EDA, EFCAB14, EFNA2, EIF3L, EIF4A2, ENAH, EPAS1, EPM2A, EPS15L1, ERI2,
ESM1, FBXO22, FCER1A, FCRL2, FEM1B, FER1L4, FETUB, FGF7, FIG4, FLNB, FLT4, FTO, GABRQ, GBX1, GCLC, GCNT4, GFM1, GFOD2, GIGYF2, GLRA2, GOLGB1, GPR107, GPR135, GPR157, GPR4,
GPX5, GRIK3, GRK2, GRK5, GTF3C3, HCG4, HERC2P3, HES2, HMGA2, HMGN5, HPS1, IFT122, IFT74, IL17A, IL25, IL37, IL4, INPP4A, INSIG1, INTS1, IQCK, KANK1, KATNA1, KCMF1, KCNA2,
KCNJ5, KCNK13, KCNQ2, KDM5C, KHDRBS2, KIAA0408, KLF12, KLHL28, KLHL35, KRI1, KRT19P2, LAX1, LILRB5, LIPE, LOC100507619, LOC257152, LOC400084, LOC441601, LRP2BP, LRRC41, LRRC75B, LSS, LYVE1, MACO1, MAMLD1,
MAU2, MC3R, MDK, ME2, MED25, MINDY3, MMRN1, MRNIP, MSH3, MTMR14, MVK, MYH14, MYH15, MYL6, MYNN, MYO1D, MYO5A, MYT1, NADSYN1, NFATC3, NOP14-AS1, NOTCH1, NOVA2, NPC1, NR2C2,
NRG2, NSD3, NTN1, NXPE4, OLIG2, OR10H2, OR1F2P, OR2F2, OR2H1, PARVA, PCDH11Y, PCDH12, PCDHA2, PCK2, PDE1C, PDE4D, PDHA2, PDYN, PEF1, PFKFB2, PIAS4, PIGN, PIGO, PIN4, PITPNM3,
PMAIP1, POLR3E, POU6F2, PPP1R10, PPP2R5A, PPP3CC, PRPF40A, RAB30, RADX, RAMP2, RASA4, RAVER2, RBM22, RENBP, RFX1, RGS11, RGS7, RNF10, RNF17, RNF220, ROGDI, RPP40, RPS9, RS1, RSF1,
RUNX1T1, RUSC2, RXFP3, S100A6, SASH1, SCARB1, SELENBP1, SERPIND1, SH3BP5, SIAH1, SIRPG, SLC12A1, SLC1A7, SLC25A4, SLC3A2, SLC52A1, SLCO2A1, SMAD2, SMAD4, SMG7-AS1, SNRK, SOCS1, SORBS2, SOX18, SOX3,
SPATA1, SPEN, ST8SIA5, STEAP1B, SUPT5H, SYN3, TBC1D2B, TBC1D9B, TBR1, TEK, TEKT2, TEX41, THAP12, TLR4, TMEM53, TMEM87A, TNFRSF9, TRADD, TRAP1, TRAPPC9, TRIM10, TRPC2, TSPAN1, TSPO2, TSSK2,
TTC39A, UBQLN4, UBTF, UFC1, UGGT2, UNKL, USP29, UVRAG, VAC14, VAV3, VIPR2, VPS53, WASHC5, WDR46, WDR73, WNT6, ZBTB33, ZIC4, ZNF44, ZNF471, ZNF516, ZNF518A, ZNF549, ZNF571, ZNF589

Down-regulated or lower (300):
PGRMC1, ERGIC3, WDR62, LIPC, PARN, COA4, APOBEC2, SSBP3, OR7E24, GP1BA, FGF23, PCNX2, AKAP11, GADD45GIP1, FGF17, MEG3, SLC25A23, MPPED1, SEPTIN8, BTN3A2, ADAM30, GNL3, MPP2, TSPOAP1, TADA2A,
WDR4, CLDN9, NDUFA2, CD164, MRPL40, PDE6G, GPRC5C, AMACR, RIMS3, ANKRD2, UCP3, PAQR6, WNT8B, SKAP1, MRPS14, SRRM1, PDCD1, KSR1, NDUFA10, SP140, MPI, NDUFB11, IPO4, HAP1, ABCB8,
ACIN1, RBM15B, TCL6, SZRD1, ASB1, RETSAT, RPL11, SCN9A, NKG7, NT5M, LCAT, BCL7C, PIN1, NPPA, RNF216, VAPB, CDC42, HCN2, CYP2R1, EEF1AKMT2, ETV4, SDHB, PIN1P1, CNDP2, SDF2,
DONSON, SLC2A8, HRH3, RAB3D, MAP3K9, CLCN1, GGA3, LOC440792, CLASP1, FCHO1, SLURP1, TRPV6, DGKQ, RPS15A, TTLL3, KPNA3, LDHC, PRRC2B, AMDHD2, LGALS13, PGK2, ATF2, STUB1, E2F6, CIC,
RNF141, DMPK, NPEPL1, CDK5RAP1, SSNA1, UBASH3A, POU6F1, MIF, LIMK1, TOR1AIP1, NDUFAF5, DKC1, H3C3, PTTG3P, NDUFB3, YJU2, CHRD, ILK, RPS29, NUP37, GDAP2, C10orf88, CD40LG, ADAP1, NUP85,
APC2, LMTK2, SLC6A2, SRY, ADIPOR2, PPP2CA, TNR, RNPS1, SAMD4B, ARHGEF3, TPI1, FAM162A, PCNA, EHMT2, DSPP, IL17RC, RAX, B4GALT1, HS6ST1, ATP5MC1, TUBB1, DIAPH1, RAD9A, BIN1, NKX6-1,
RPS23, TRIM27, CDC25A, GNG10, LOC100288594, RNASE4, POFUT1, ITGB5, SLC38A3, EIF2B1, BACE2, AFF1, HTR5A, CT62, SARDH, ARF6, ADRB3, TMX4, SLC4A5, MEFV, MORF4L1, MYOM2, ZNF639, OGG1, RPL39,
TECR, TMEM212, F2RL3, GIPR, LRRC20, GPR45, GTF2H4, SLC1A2, RPS18, LIMD1, POU3F1, MKKS, FZR1, HNRNPR, ANTXR1, RPS4X, CPNE6, SLC18A3, ECSIT, TNPO2, UCHL3, AVP, COPS4, NECTIN2, SPN,
PALS2, PCMT1, KIF25-AS1, CYP2D6, CAVIN2, NFKBIA, RANGAP1, OSBPL7, FKBP1A, SCN2B, BAZ2A, LAGE3, TMEM248, SURF2, SKP2, NUP188, MYL7, ZNF107, TONSL, MAP4K1, LOC730227, TAF5, PRKACG, TBL2, MRPL42,
TRGV5, CRYAB, ZNF408, KCNC2, CDK19, ZNHIT3, SHPK, SAP18, PACRG, MRPS16, TBC1D8B, SNRPB2, DYRK2, KHSRP, RPLP0, KLHL20, HNRNPC, MRPS2, USP21, LINC02249, SIGLEC7, FOXP3, FANCG, GAPVD1, BICD2,
NPTXR, TMEM260, RBM34, RRP15, DNAH3, ADORA1, ADARB1, TSPAN9, TMED10, C13ORF41, CFAP298, EMD, CDKN2D, EEF1A1, PER2, RHO, MRPS34, KIAA1614, FABP7, KISS1, STMN1, TCEAL4, LOC100129361, RTEL1, FAM66D,
ABCE1, RPS13, CAMK2B, RPN1, BIRC2, GABRB1, ARPC4, ACOT8, PCCB, DTNB, GATA2, EXOG, TMPRSS11E, C2CD5, CDC25B, CRTC1, RPS10, CPLX2, PAQR3, FGF18, PTPRA, SNRPA1, RRP9, SIRPB1, CPNE3
